Set: Clomipramine-7 uM in DMSO-Rat-Primary rat hepatocytes-1d
Species: Rattus norvegicus
Database: Enrichr library DrugMatrix
Set type: genes differentially expressed in rat or human cells and tissues after a compound
Resource: https://ntp.niehs.nih.gov/drugmatrix/

Up-regulated or higher (295):
Abcf1, Abhd17c, Acaa1b, Acaa2, Acot13, Acsl3, Acsl4, Acta1, Acta2, Adh1c, Adss2, Aifm1, Alb, Aldh3a2, Anapc5, Ankrd13c, Anpep, Aopep, Ap2m1, Apoa2, Arfrp1, Arl2bp, Arl8b, Armc5, Asah1,
Atp5f1d, Atp5pb, Atp6ap2, Atp6v0b, Atp6v1a, Atp6v1c1, Atp6v1f, Azgp1, Bex3, Bri3, Btg2, C1qbp, C2, Carhsp1, Cav1, Cavin3, Ccdc17, Ccdc28a, Ccn2, Cd1d1, Cd63, Cdc42, Cdc50a, Cdr2, Cela1,
Chd7, Chordc1, Cib1, Cisd1, Cln8, Clns1a, Clta, Clu, Cmc1, Cmpk1, Cnn2, Cnn3, Coa5, Commd8, Comt, Comtd1, Cops9, Cox7b, Cr1l, Cstb, Ctsd, Ctsl, Cuta, Cybc1, Cyp51,
Ddx39a, Ddx42, Ddx50, Decr1, Degs1, Dennd5a, Dlat, Dnajc8, Dpm2, Dpp7, Dsp, Dstn, Dusp2, Dync1i2, Ebpl, Echdc2, Egln1, Eif2s2, Eif3g, Eif4e2, Eif4ebp1, Enpp3, Entpd4, Epcam, Ephx2,
Erp29, Esam, Fam120a, Fam216a, Fam98a, Fbxl5, Fcgrt, Fermt2, Fez2, Fhl2, Fkbp1a, Flna, Fmo5, Fnbp4, Foxm1, Gbe1, Gchfr, Glb1, Glmp, Glod5, Gnb1, Gpm6a, Gpnmb, Gspt1, Gsta2,
Gusb, Hadhb, Hbs1l, Hexa, Hmga2, Hmgn1, Hnrnpk, Hprt1, Hypk, Iah1, Iars1, Ints14, Itih3, Itm2c, Itpa, Itprid2, Jup, Kank1, Kcna2, Pnp, Lage3, Lamtor1, Laptm4b, Lgals3, Lmcd1,
LOC120101643, LOC685548, LOC690109, Lrpap1, Lypla2, Man2a1, Manba, Mat1a, Mdh2, Memo1, Mfge8, Mgat4b, Mgmt, Mrpl15, Mrpl28, Mrps5, Myadm, Myo9b, Ndufb11, Ndufb8, Neu1, Nipsnap1, Nme2, Npc2, Nptn,
Nptxr, Nr0b2, Nsmce1, Pacc1, Papss2, Pawr, Pcbp4, Pecr, Perp, Pgap6, Pigu, Pitpnb, Plat, Plekhb2, Plin3, Plpbp, Pmvk, Polr2g, Popdc2, Ppif, Ppp2cb, Ppp2r1b, Ppp4r3a, Prdx1, Prdx2,
Prim1, Prkar1a, Proc, Prph, Psat1, Psma2, Psma6, Psmc1, Psmd2, Psmd6, Psme3, Ptpn11, Pttg1ip, Purb, Rab11b, Raly, Rarres2, Rbpms, Rbpms2, Reep6, Rexo2, RGD1565157, Rin2, Rmi1, Rnps1,
Rpl6, Rps10, Rps11, Rps5, Rps8, Rraga, Rras, Rrp7a, Rufy1, S100a16, S100b, Sars1, Scp2, Sec11a, Serpina10, Sigmar1, Skap2, Skic8, Slc19a1, Slc25a3, Slc31a2, Slc6a18, Slpi, Sms, Snapin,
Snw1, Sqor, Ssr2, Stip1, Stk10, Sub1, Tacr1, Tagln, Tceal8, Tceal9, Tes, Tgm2, Thada, Timcc, Tle5, Tln2, Tmbim6, Tmed10, Tmem147, Tmem14c, Tmem43, Tmem50a, Tnfrsf12a, Tnfsf12, Tnip1,
Tpd52l2, Tpm4, Tprg1l, Trak2, Tsc22d1, Tspan12, Tuba1b, Uap1l1, Ube2b, Ubr7, UGT1A6, Vdac3, Vkorc1, Vps29, Wbp2, Wdr1, Wdr36, Xpo1, Xylb, Zfp36l1

Down-regulated or lower (305):
Sult1a1, Ptgr1, Ppp3ca, Urod, Tbce, Cideb, Ube2g2, Snrpel1, Akr7a3, Rbm3, Pgk1, Col18a1, Mterf4, Pts, Rida, Swi5, Gstt3, Pccb, Cpb2, Wfdc2, Mxd4, Csde1, Akr1b15, Sorbs2, Selenop,
Vtn, Asgr1, Tars1, Zwint, Ddx24, Nudt21, Lsr, Fam107b, Ube2j2, Sft2d2, Cept1, A2m, Tmem256, Rpl10a, Slc38a4, Mrpl53, HSD3B, LOC100125365, Phlda3, Cycs, Stk38, Cnp, Parp16, Nap1l4, Ndufa3,
Tcp1, Kmt5c, Cyb5a, Cldnd1, Pgrmc1, Ca3, Mpp1, Rps15, Dis3l, Eif3a, Rhoa, Phb2, Cfi, Ugp2, Timm8a1, Tmod3, Pgap2, Nqo1, Rnase4, Arl6ip5, Pbld1, Babam2, Fat1, Apoc1, Cyp3a18,
Hspa8, Rbis, Klf6, Mrpl18, Ube2l6, Bsg, Insig2, Sert1, Hspe1, Ergic1, Prkci, Znrf1, Rps3a, Psmb10, C17h6orf62-ps1, Usp3, Hnrnpa1, Baz1b, Rpsa, Anp32a, Exosc4, Cd276, Fth1, Pkp2, Ckap5,
Hao2, Gypc, Lcn2, Sptbn1, Coq4, Rpl39, C13h1orf115, Map2k5, C9, Rps19, Cp, Srxn1, Vdac2, Pnrc1, Brox, Armc10, Farsb, Spp2, Eif3h, Cxcl16, Rpl29, Srsf11, Psma4, Hsd17b6, Ccl2,
Esd, Cyp3a23-3a1, RGD1561181, Slc2a9, G0s2, Glul, Tgif1, Serping1, Ugdh, Polr3a, Dnase2b, Rars2, Tmem205, Cox17, C3, Tsku, Tpt1, Apoa1, Papolb, Urah, Lamp1, Wbp1l, Rps20, Dnajc3, Rps17,
Gtf2h5, Tubb5, Slc40a1, Nme1, Ethe1, Ndufa5, Cxcl10, Stx4, Sod1, Akr1a1, Orm1, Rnf10, Vmp1, Copz1, Ybx1, Atosb, Arap1, Rps6, Rpl10, Selenow, Prps1, Clcc1, Psme1, Tst, Ptprj,
Ldha, Cyp2a2, Cyp26b1, Tmem128, Sdhd, Usp5, Gstp1, Psme2, Tmem176a, Dus1l, Mbd3, Ptpn21, F5, Stmn1, Pigr, Pon1, Psmd5, Oas1k, Selenbp1, Mgat3, Serpina3n, Sod2, Lamp2, Golga7, Tmem223,
Gamt, Rbm10, Srm, C4bpb, Gc, Psma5, Acadm, Rack1, Osbpl9, Palm2akap2, Cops6, Gda, Pah, Poglut1, Creld2, Mif, Tmed9, Irf7, Alcam, Tm4sf4, Ubqln1, Smpd1, Gnpnat1, Apoe, Akr1c14,
Havcr1, Hmgn3, C5h1orf174, Gclm, Npm1, Uso1, Cope, Lrrc42, RGD1564906, Reln, Osgin1, Rab11a, Psme4, Cyp2c11, Gstm1, Gsta3, Ddi2, Srrm2, Slc4a4, Cxcl11, Lurap1l, Wsb2, Tubb4b, Sox4, Kdelr1, Spcs3,
Irak1, Cyp2c22, Acads, Cfl1, Hspa5, Pmpca, Bag3, LOC100910973, Cyp1a2, Cd2ap, Cxcl9, Shmt2, Apcs, Psmc2, Fbxo7, Tbca, Ak3, Ndufb10, Cidea, Fam111a, Ccng1, Tmem222, Ostf1, Bzw1, Vegfa,
Ugt2b15, Btbd2, Uqcrh, Rab17, Atp5mc2, Adam15, Psmb7, Psmb3, Hp, Slc39a4, Fabp1, Hmox1, Arhgef7, Rpl32, Grhpr, Rpl12, Eif5b-ps1, Rbp1, Ppfibp1, Ahcy, Hrg, Cldn3, Resf1, Bcap31, Abcb6,
Churc1, Cxcl1, Poll, Cyp2e1
